Gene list: CPC006 NCIH2073 6H-BRD-K86574132-48.0
Species: Homo sapiens
Database: Enrichr library LINCS L1000 Chem Pert
Set type: genes differentially expressed after treatment with a drug or compound
Resource: https://clue.io/

Up-regulated or higher (67):
- AAK1 (AP2 associated kinase 1)
- ABAT (4-aminobutyrate aminotransferase)
- ADCY2 (adenylate cyclase 2)
- ADH5 (alcohol dehydrogenase 5 (class III), chi polypeptide)
- ALMS1 (ALMS1 centrosome and basal body associated protein)
- ALX3 (ALX homeobox 3)
- AP4E1 (adaptor related protein complex 4 subunit epsilon 1)
- APEH (acylaminoacyl-peptide hydrolase)
- ASRGL1 (asparaginase and isoaspartyl peptidase 1)
- ATG4A (autophagy related 4A cysteine peptidase)
- ATP2B2 (ATPase plasma membrane Ca2+ transporting 2)
- ATP6V0E1 (ATPase H+ transporting V0 subunit e1)
- BLMH (bleomycin hydrolase)
- BRAP (BRCA1 associated protein)
- C2CD5 (C2 calcium dependent domain containing 5)
- CBLL1 (Cbl proto-oncogene like 1)
- CCDC25 (coiled-coil domain containing 25)
- CDHR1 (cadherin related family member 1)
- CEACAM5 (CEA cell adhesion molecule 5)
- CEP76 (centrosomal protein 76)
- CHD3 (chromodomain helicase DNA binding protein 3)
- CHRNG (cholinergic receptor nicotinic gamma subunit)
- COL8A2 (collagen type VIII alpha 2 chain)
- CREB1 (cAMP responsive element binding protein 1)
- CROCC (ciliary rootlet coiled-coil, rootletin)
- CUL9 (cullin 9)
- CYP3A43 (cytochrome P450 family 3 subfamily A member 43)
- DCAF10 (DDB1 and CUL4 associated factor 10)
- DCUN1D4 (defective in cullin neddylation 1 domain containing 4)
- DKC1 (dyskerin pseudouridine synthase 1)
- DSP (desmoplakin)
- DTNA (dystrobrevin alpha)
- DYNC1LI2 (dynein cytoplasmic 1 light intermediate chain 2)
- DYNC2LI1 (dynein cytoplasmic 2 light intermediate chain 1)
- ELK4 (ETS transcription factor ELK4)
- ERLIN1 (ER lipid raft associated 1)
- FBXO11 (F-box protein 11)
- GABRA4 (gamma-aminobutyric acid type A receptor subunit alpha4)
- GAR1 (GAR1 ribonucleoprotein)
- GINS1 (GINS complex subunit 1)
- GPRASP3 (G protein-coupled receptor associated sorting protein family member 3)
- H3C11 (H3 clustered histone 11)
- HAVCR1 (hepatitis A virus cellular receptor 1)
- HSD17B11 (hydroxysteroid 17-beta dehydrogenase 11)
- IDUA (alpha-L-iduronidase)
- IFNA2 (interferon alpha 2)
- IGHM (immunoglobulin heavy constant mu)
- IL13RA1 (interleukin 13 receptor subunit alpha 1)
- IL6ST (interleukin 6 cytokine family signal transducer)
- ITFG2 (integrin alpha FG-GAP repeat containing 2)
- JUN (Jun proto-oncogene, AP-1 transcription factor subunit)
- KIAA0753 (KIAA0753)
- LSM14A (LSM14A mRNA processing body assembly factor)
- NOL7 (nucleolar protein 7)
- NPRL3 (NPR3 like, GATOR1 complex subunit)
- NQO2 (N-ribosyldihydronicotinamide:quinone dehydrogenase 2)
- NRG1 (neuregulin 1)
- PDE6G (phosphodiesterase 6G)
- PIK3R3 (phosphoinositide-3-kinase regulatory subunit 3)
- PLEKHM1 (pleckstrin homology and RUN domain containing M1)
- PPP2R5D (protein phosphatase 2 regulatory subunit B'delta)
- PTK2B (protein tyrosine kinase 2 beta)
- SLC25A4 (solute carrier family 25 member 4)
- SNCA (synuclein alpha)
- TRIM13 (tripartite motif containing 13)
- USP14 (ubiquitin specific peptidase 14)
- XPO7 (exportin 7)

Down-regulated or lower (69):
- CFLAR (CASP8 and FADD like apoptosis regulator)
- CORO1A (coronin 1A)
- RARB (retinoic acid receptor beta)
- CAST (calpastatin)
- YIPF1 (Yip1 domain family member 1)
- IDH2 (isocitrate dehydrogenase (NADP(+)) 2)
- CLIP1 (CAP-Gly domain containing linker protein 1)
- DRAM1 (DNA damage regulated autophagy modulator 1)
- TCF12 (transcription factor 12)
- NRIP2 (nuclear receptor interacting protein 2)
- METRN (meteorin, glial cell differentiation regulator)
- PCLAF (PCNA clamp associated factor)
- IGHM (immunoglobulin heavy constant mu)
- CALY (calcyon neuron specific vesicular protein)
- HSPH1 (heat shock protein family H (Hsp110) member 1)
- ASGR2 (asialoglycoprotein receptor 2)
- CYP2D6 (cytochrome P450 family 2 subfamily D member 6 (gene/pseudogene))
- PIN1 (peptidylprolyl cis/trans isomerase, NIMA-interacting 1)
- CLEC7A (C-type lectin domain containing 7A)
- ARSD (arylsulfatase D)
- BAZ1B (bromodomain adjacent to zinc finger domain 1B)
- ZDHHC6 (zDHHC palmitoyltransferase 6)
- EN1 (engrailed homeobox 1)
- AQP9 (aquaporin 9)
- ANK2 (ankyrin 2)
- NR4A3 (nuclear receptor subfamily 4 group A member 3)
- NOX4 (NADPH oxidase 4)
- DCAF11 (DDB1 and CUL4 associated factor 11)
- CUL5 (cullin 5)
- IL22RA1 (interleukin 22 receptor subunit alpha 1)
- CXCR1 (C-X-C motif chemokine receptor 1)
- DOCK6 (dedicator of cytokinesis 6)
- GRM1 (glutamate metabotropic receptor 1)
- ARHGAP33 (Rho GTPase activating protein 33)
- RB1 (RB transcriptional corepressor 1)
- NRIP3 (nuclear receptor interacting protein 3)
- DUT (deoxyuridine triphosphatase)
- TBPL1 (TATA-box binding protein like 1)
- PRKCI (protein kinase C iota)
- CLOCK (clock circadian regulator)
- COPZ1 (coat protein complex I subunit zeta 1)
- NPBWR2 (neuropeptides B and W receptor 2)
- ANKMY1 (ankyrin repeat and MYND domain containing 1)
- CALU (calumenin)
- RGS10 (regulator of G protein signaling 10)
- ADAM17 (ADAM metallopeptidase domain 17)
- AP2A2 (adaptor related protein complex 2 subunit alpha 2)
- BSPRY (B-box and SPRY domain containing)
- MELK (maternal embryonic leucine zipper kinase)
- RAI14 (retinoic acid induced 14)
- B9D2 (B9 domain containing 2)
- TNFRSF11B (TNF receptor superfamily member 11b)
- KCNJ16 (potassium inwardly rectifying channel subfamily J member 16)
- ZNF586 (zinc finger protein 586)
- ARHGAP35 (Rho GTPase activating protein 35)
- ATF4 (activating transcription factor 4)
- TAX1BP1 (Tax1 binding protein 1)
- HEG1 (heart development protein with EGF like domains 1)
- BEX4 (brain expressed X-linked 4)
- EIF5A (eukaryotic translation initiation factor 5A)
- ZNF287 (zinc finger protein 287)
- PTPN21 (protein tyrosine phosphatase non-receptor type 21)
- PFKL (phosphofructokinase, liver type)
- TANC2 (tetratricopeptide repeat, ankyrin repeat and coiled-coil containing 2)
- KIAA0509
- DDX28 (DEAD-box helicase 28)
- IPO7 (importin 7)
- IFT74 (intraflagellar transport 74)
- TALDO1 (transaldolase 1)
